Organism: Homo sapiens
Source: Harmonizome dataset LINCS L1000 CMAP CRISPR Knockout Consensus Signatures
Set type: gene perturbation
Association: gene-gene associations by differential expression of gene A following perturbation of gene B
Measurement: gene expression by L1000 assay

Increased expression (250):
LTF, KRT13, CA12, ZDHHC6, SPRR3, CHGB, RGCC, MME, EGR1, SCD, HACD3, KLF6, VWA8, CRYAB, TFRC, ZMYM2, EIF2S3, KRT14, GSTP1, LCN2, SERPINB1, CD81, GABRP, RBM47, FMO2,
RHCG, COG7, KRT19, ELF1, PDE4DIP, HEATR1, CHAC1, PCDH9, ENPP2, QPRT, HSPB8, CRABP2, MRPS31, SAP18, SLC2A3, HSPH1, SLC1A1, ATF3, MVP, MAB21L1, MEIS2, CHST11, MPHOSPH8, TNFSF10, SLC4A1,
MET, KRT81, ATF4, SRPX, PHF11, EEF1D, TNFRSF10B, HBD, UTP14A, S100A10, KRT5, PARP4, TNFAIP2, KDM3A, UXT, TMEM255A, EYA2, ECM1, SFRP1, PUF60, GPI, SLC7A1, NES, DNTT, FGB,
PXDN, AKAP8, PFKM, ZC3H13, S100A12, YBX3, PLIN3, RBM8A, S100A11, EFCAB14, IGLL1, MXI1, ADD3, TCN1, GPNMB, ESD, TMPRSS11E, ZMYND8, LCK, ALDH5A1, TRAF5, ABCG2, SLC1A3, IRS2, RRAGD,
VTN, CSRP2, PTN, CORO2B, ASNS, ADAM10, HSPB1, LGALS3BP, LAMB1, PPP1R15A, TUBB6, FGA, FXR1, ADM, PSCA, PHB1, IVNS1ABP, GYPC, AGTR1, GSDME, HPGD, HMGA2, LY6D, LXN, IGFBP2,
MELK, YME1L1, PGBD5, XIC, STAM, UBE2J1, RPIA, CAPG, FGG, P4HA2, SRSF5, MDH1, CNR1, AKR1B1, RSRC2, C1S, GSTK1, RNF6, ENAH, TTR, ZNF394, CXCL5, IL1RN, ADA, ACTB,
KLK10, EIF6, MXRA5, SH3YL1, TLK2, RSL1D1, HSPA1A, TRAF3IP2, TP53, COG2, STC1, PADI3, PALLD, CHRNA1, FOLR1, MFAP5, SPTBN1, PRDX2, CXCL8, USPL1, IL1A, BAG3, BIN1, GLUL, AKT3,
GABPB1, ATP2A2, HNRNPA3, ELP1, ZKSCAN1, GTPBP4, CALB1, MMP9, SEPTIN9, IL32, CFB, LAMC1, LDB3, SNX1, DHX32, MPO, HMGB1, UFM1, CYP24A1, TNIP1, PELI1, EIF3D, H1-0, FGF9, TMBIM6,
NIPSNAP1, PCOLCE2, MICU2, BIK, PRDX1, PRPF18, RADX, CYFIP2, MZB1, NTS, EIF4B, RBM39, WNK1, TPM4, POU2AF1, MID1, ZBED2, MSRB2, PARD3, HSPD1, IFI16, GPX3, USP9X, RALGDS, LHFPL2,
SPINK1, TCL1A, ZFP36L2, MAL, MAP1A, CTSH, ZNF395, SOD2, TTN, SLC18A1, LRRC59, CTSB, EIF2AK3, SLC35G2, RHOH, RBMS1, RBM26, PAPPA, EIF4A1, SPRY2, TBC1D4, EPS8L2, ZNF91, NOP53, COX16

Decreased expression (250):
THBS1, LAMP5, TXNDC9, LMO3, SRGN, PRKAR2B, ID1, TMSB15A, TMEM45A, SLC35A3, MGP, TYROBP, SERPINE2, GLIPR1, TSPAN8, HOXC6, HOPX, DUSP22, KIF20A, CLEC2B, AXL, LGALS13, ALCAM, PRKACB, SGCB,
ENC1, LYZ, CDKN2C, ARHGAP29, ISG15, HOXC10, GSTM3, STEAP1, CD93, PDGFC, CLGN, PIGK, IMPA2, LRRC17, CLCA1, DNAJA3, RPA3, IGFBP5, DEGS1, PEG3, PRAME, MANSC1, MDK, NPY1R, OLFM1,
DDAH1, TSPAN13, UGT2B17, FGFR3, SIDT2, BANK1, CASP1, ENPP1, EVI2A, ZSCAN31, AGR2, CTNNAL1, TIMM8B, CRIP2, SELENOW, TMT1A, DNAJB6, CYBRD1, SCUBE2, FRZB, CX3CR1, PLA2G2A, RRAS2, DHRS2, PPP2R3C,
QKI, NR2F1, ZW10, DACH1, TRPM4, CADPS2, MPZL2, COMP, EGLN3, DLK1, MAPK9, AHR, ADGRF5, LGR5, NFE2L2, NEDD9, DOCK4, NEFH, KCTD12, ETNK1, LY86, GNG5, NR2F2, TOR1A, NETO2,
RHOB, ASF1A, TSPAN7, LORICRIN, KRT10, RGS10, CDC42, RPRD1A, ARG2, HYOU1, LSM5, P2RY14, PLN, PEX10, TMEM50B, NRGN, KLHL21, SH3BGRL, GSTA4, DNAJB4, NR3C2, PIGP, CYP39A1, COL9A3, MAOA,
PLA2G12A, FABP1, LGALS1, KIF1A, MPC1, PRSS8, CDKN3, QSOX1, BARD1, CD1D, NVL, ADRA2A, NMU, IFI44, NADK, IL10RA, PTS, DMAC2L, LIMCH1, AKR7A2, CALML5, LIPT1, PDCD2, NANS, GUCY1A1,
GBE1, DMBT1, AGA, ANOS1, TKTL1, BIRC2, REPS2, BMP6, CCN2, RTN1, NCF2, GPA33, TM7SF2, REG1A, KLHL23, APMAP, FAT4, GNAO1, LPCAT1, ACAT2, UAP1, CRLF1, C11orf71, PTCH1, TSPAN12,
CCL5, FRAT2, ZNF226, CDCA4, RCN2, KYNU, CD86, SLC25A24, MEX3D, TGFBI, FBXO3, TYRP1, TRIM36, LYPD1, KLHDC2, ACYP2, BMI1, C2CD5, HLA-DMB, TSPYL5, TIMP1, THBD, HMG20B, CREBL2, HMGN3,
SLC44A4, LRP8, CDKN1C, SOCS5, SCRG1, RPS6KA5, FAM13B, ZNF587, PRKCZ, MS4A4A, PNKP, CLEC7A, MACIR, EVI5, CNN3, ICAM2, PRPS2, KRT17, ABHD6, SLC2A4RG, MYH11, PER3, OIP5, FASN, MINDY1,
CYP2B6, KRT20, WNT5A, GLMN, SAR1B, FGL2, PLCB3, GTF2H2B, SLC25A16, KIAA0513, GIMAP6, TOGARAM1, NOTCH2NLA, SLC25A11, THAP1, BGN, MFAP2, CC2D2B, SNRPG, SH3GLB1, HLA-DOB, HDAC4, DCXR, CXCR4, ST6GALNAC5

Set: PRPF4B
pre-mRNA processing factor 4B. Pre-mRNA splicing occurs in two sequential transesterification steps, and the protein encoded by this gene is thought to be involved in pre-mRNA splicing and in signal transduction. This protein belongs to a kinase family that includes serine/arginine-rich protein-specific kinases and cyclin-dependent kinases (CDKs). This protein is regarded as a CDK-like kinase (Clk) with homology to mitogen-activated protein kinases (MAPKs). [provided by RefSeq, Jul 2008] (NCBI Entrez Gene Database, 8899)
Link: https://ncbi.nlm.nih.gov/gene/8899
